# K562 SL-327 1ΜM 24H

Organism: Homo sapiens
Source: Enrichr library Sciplex Drug Perturbation Signatures 2025
Set type: genes differentially expressed after treatment with a drug or compound
Resource: https://jaspar.elixir.no/

Up-regulated or higher (499):
AATF ABCA3 ABCB9 ABCC1 ABL1 ACTR3B ADGRB3 ADGRE5 AFG2A AGAP3 AGL AGRN AHCYL2 AIG1 AK1 AKAP8 AKAP9 AKIRIN1 ALKBH5 ANK1 ANKFY1 ANKIB1 ANKRD27 ANKRD36C ANO6
AP1S2 APBA2 APPBP2 ARF1 ARHGAP4 ARHGDIA ARID1B ARID2 ARID4B ARMC8 ARPC2 ARRB1 ASH1L ASXL1 ATG2A ATG5 ATL2 ATM ATOSA ATP11A ATP1B3 ATP2B1 ATP6V1C1 ATRX ATXN2
BACH2 BAHD1 BAZ1A BCAS3 BCAT1 BICD1 BLTP2 BLVRB BMP2K BPTF BTAF1 BTBD7 BUB1 CA12 CA8 CALB1 CALN1 CAMKMT CASTOR2 CCDC91 CCNT1 CCNY CCT4 CD2AP CD58
CDC14A CDC16 CDC27 CDK13 CDK6 CDKAL1 CEP104 CEP170 CEP72 CERS2 CHD1 CHD4 CHD6 CHMP6 CHPT1 CLINT1 CMBL CNNM2 CNOT1 CNOT10 CNOT4 CNOT6 CORO1C COX6A1 CPED1
CPPED1 CRADD CRTC1 CSDE1 CSTPP1 CTCF CTSB CUX1 CYRIB DCAF7 DDX6 DGCR2 DGCR8 DGLUCY DHRS3 DIP2A DIS3 DLG1 DMD DMXL1 DNAJB6 DNAJC1 DNAJC11 DNAJC6 DNM1L
DNM2 DSCAM DTL DYNC1LI2 DYNC2I1 DYRK1A EDEM3 EIF3B EIF4E EIF4G3 ELAPOR2 ELAVL1 ELF2 ENSA ENTPD4 EPAS1 EPB41 ERCC1 ESRRB ESYT1 ETV1 EYA3 FAM117A FAM13A FAM13B
FAM193A FAM222B FBH1 FBXL13 FBXL20 FBXO22 FBXO42 FCHO1 FHIT FKBP5 FLOT2 FNDC3B FOXO3 FRYL FUBP1 GABBR1 GABRG3 GALNT2 GALNT5 GALNT6 GCDH GCN1 GDNF GEMIN5 GLUL
GNPDA1 GOLGA2 GOLGA4 GOLM2 GPATCH8 GPD2 GRID1 GTF2I GULP1 H1-2 HAUS2 HBG1 HBG2 HBS1L HBZ HDAC4 HDAC8 HECTD1 HMBOX1 HMGCS1 HNRNPH1 HOMER2 HS2ST1 HS3ST3A1 IBTK
IGBP1 IGF2BP2 IGF2R ILRUN IMMP2L IP6K1 IRAK1 JAK1 JUP KANSL1 KAZN KCNQ5 KCTD13 KDM1A KEAP1 KIAA1958 KIF13A KIF5B KMT2A KMT2E KPNA6 KRT19 LAMP1 LAPTM4B LDHA
LDLR LEPROT LGR4 LIN28B LMBR1L LMBRD1 LRCH3 LRP10 LSM14A MAN1A1 MAP3K7 MAP4 MAPKAPK2 MARK4 MBD4 MBNL1 MED13 MED13L MFHAS1 MIA3 MICALL2 MICU1 MKI67 MLLT10 MMAB
MPZL1 MRPS5 MRTFA MRTFB MSI2 MTDH MTF2 MTHFD1L MYL6B MYLIP MYO1D NAA16 NBEAL1 NCKAP1 NCOA6 NDC1 NDC80 NDRG1 NDUFA8 NEB NEBL NFAT5 NONO NR2F2 NRDC
NT5DC3 NUCB1 NUP153 NUP54 OGT OPA3 ORC5 OSBPL9 P4HA1 PARD3B PCCA PCDHB16 PCMT1 PDE7A PDLIM5 PHF19 PHF21A PHF3 PHYKPL PI4KA PIBF1 PICALM PIP5K1A PKM PLCD1
PLEC PPARD PPP1R12B PPP1R13L PPP2R5C PPP3CC PPP4R1 PPP6C PPP6R3 PPWD1 PRAME PRDX5 PRKAR2A PRKAR2B PRKCA PRKCSH PROC PRPF38B PSMD5 PTPRJ PYDC1 R3HDM2 RAB10 RAB11FIP1 RAB2A
RAB3GAP2 RABGAP1L RABIF RAI1 RAI14 RALA RANBP2 RAP1A RAP1B RAP1GDS1 RAPGEF2 RBFOX1 RBL1 RBM20 RBM3 RBM5 RBM6 RCOR3 RCSD1 RERE RETREG3 RGS20 RHAG RICTOR RIPOR3
RMDN3 RNF111 RNF130 RNF213 RNF217 RNF24 ROCK2 RORA RPAP3 RPL13A RPS19 RPS2 RPS6KA3 RPS6KC1 RREB1 RSRP1 RTN4IP1 SACK1A SAE1 SAMD8 SATB2 SCMH1 SCN9A SEC24A SEC24D
SELENOI SERTAD2 SETD5 SFTPA2 SLC25A21 SLC25A42 SLC2A13 SLC30A5 SLC35B4 SLC38A2 SLC3A2 SLC44A5 SLCO2B1 SMAD2 SMARCC1 SMARCC2 SMC6 SMG1 SMG9 SMURF2 SNRPB SNX14 SNX25 SNX9 SORT1
SPAG9 SQSTM1 SRPK1 SRPK2 ST3GAL5 STAT3 STAT5B STAU1 STC1 STK11 STK24 STON2 STRBP STX18 STX2 SUSD1 SYNRG SYPL1 TACC1 TANK TAOK3 TAPBP TBC1D5 TCF12 TELO2
TENM1 TET1 TFF1 TGFBR3 THOC2 TKT TLN1 TMBIM6 TMEM120B TMEM165 TMEM267 TMEM41B TMPO TP53BP1 TPD52L1 TPMT TRAK1 TRAPPC9 TRIM33 TRPM7 TSPAN5 TTBK2 TTC3 TUBGCP4 TUT4
TXNL4A U2SURP UBC UBE2E1 UBE2K UBE2Q2 UBR5 UBTF UIMC1 UNC13D UNC45A USP15 USP20 USP32 USP34 USP6NL VDAC2 VHL VPS13C VPS41 VWA8 VWDE WAC WAPL WDR44
WDSUB1 WHR1 WWP1 XRN1 YWHAB ZBTB44 ZC3H13 ZC3HAV1 ZCCHC8 ZFAND3 ZFAND6 ZFPM1 ZHX1 ZMYM2 ZMYM4 ZNF106 ZNF169 ZNF251 ZNF282 ZNF346 ZNF609 ZNF638 ZNF74 ZNF791

Down-regulated or lower (500):
FAF2, PPM1H, PPP4R3A, RPL35, ZFPM2, COMMD1, GRAMD1A, DSPP, H2BC8, IGF2BP3, OTUD4, NSRP1, ARHGAP35, RPL19, MRPS18B, CAP1, RBM26, RNGTT, BDP1, CENPF, EIF4G1, RAD54L, HIBADH, P2RX1, PRRC2C,
VARS1, DESI2, DCTN4, MARK3, CWC27, CNST, LYN, PARD3, PSMA5, UBE2L3, FAT1, NUDCD3, ELOVL6, PRKCB, EPC2, BSG, SPIDR, PPHLN1, MACROH2A1, HEATR5B, MCU, YES1, RBM4, NUS1, ANO10,
GRB2, CDK4, AGAP1, TMEM181, TRA2A, ANP32B, RBMX, ECM1, MYB, TFR2, EXOC4, RBBP4, CHD9, CORO2A, TRIM24, AP3D1, TMEM209, EPRS1, DRC8, NAA25, RCC1L, DCHS2, SDCCAG8, CLIP1, SDF4,
FYB1, USP37, ZCCHC7, SUN1, GDA, XPO1, LRRFIP2, KDM5B, GLMN, TMED8, COMMD10, MASTL, RABL6, SEC22A, PTK2, ATG10, BCOR, CR1L, ARHGAP21, BRAF, PRKAR1B, MLXIP, SLC1A5, ANK3, FAM178B,
FAF1, NSMCE2, AGPS, SCAF8, GFPT1, ICA1, MRPS27, RPS18, COX4I1, TAOK1, PNISR, NGLY1, ETV6, STXBP5, TNIK, ACER3, NCOA3, SLF2, ACTN4, HNRNPA3, FRRS1, ADGRV1, GART, CTNNA1, EIF2B3,
NSD2, NCOA4, HM13, OLA1, ZNF292, HSP90AB1, ZRANB3, SUGP2, CLASP2, AARS1, HSP90AA1, MARCHF3, ACSS2, PLAGL1, PHGDH, USP25, NDE1, PNKD, NSUN2, FBXW11, GMPR, LRRC8B, PRPSAP2, OSBPL3, DENND5A,
ARL15, TMED3, NUDC, ST3GAL3, CTSC, DLK1, CREBBP, UBR3, CAB39, HNRNPLL, GALK2, MTREX, HSPA5, FAM114A1, JPT1, GMDS, TPGS1, PDIA6, SFPQ, ERI1, TPX2, CAPZB, NMRAL1, LSG1, TRPC4AP,
NEK1, FDFT1, EPS15, PSMD1, ATAD2, PPM1F, CUL1, NOP58, CSTF3, VRK1, SUZ12, EEF2, OGDH, SLC20A1, CKAP5, CFH, CFDP1, PSMD14, CDC42BPA, ZNF217, TES, NDUFS4, DNAH14, NUP98, RBM33,
LPIN1, GPBP1, LARS1, COP1, MCFD2, ATP2A2, TTF2, MED27, RSF1, UBA2, UBN1, CDYL, CERS6, ST6GAL1, POM121C, CHKA, SLC20A2, BCR, SRRM2, SLC37A3, GRIPAP1, ACACA, EEF2K, PPP1R9B, DOCK11,
R3HDM1, ACOX1, ZBTB20, GPC5, RPL30, PUM2, SFSWAP, IQGAP1, NACA, MAP3K20, ARID1A, CADM2, SERBP1, ANKRD12, HSPD1, TRAPPC12, RPL23, ZDHHC9, NMT1, HECTD4, MCM4, APTX, SLC71A2, KCNMB3, DFFA,
UBAP2, CARM1, BRIP1, TIMP1, DCAF16, MDN1, THEM4, RPS24, FARSA, CSE1L, VEPH1, GALNT15, PHKB, COMT, ENOSF1, CCT5, RIC1, LMBRD2, GAPDH, SUPT16H, ZNF644, EEA1, VIM, HOOK2, SUPT6H,
MRPL20, PPM1G, SLC7A11, WASF2, ENPP3, EDARADD, KHDRBS1, CALR, TNPO1, RARS1, XRCC4, MYO3B, ITFG1, NCAM2, POLA1, TFCP2, ARFGEF1, RPS6, ABHD2, NUP214, RPL37A, GDI2, AOPEP, SDHB, XPO5,
HCFC1, CTDSPL2, DCUN1D4, WRN, NBAS, FLNA, DDX56, ARL13B, AFMID, MAST2, ZNF577, CALU, PCM1, PPP2R5A, DNMT3B, HSPG2, WDR4, MEF2C, RPL10A, SCARB1, TM7SF3, HSP90B1, TPST2, ZNF280D, DDX10,
ATP5MK, SRP54, MKNK2, CEP192, CIAO2A, WWOX, SLC25A15, BAZ2B, NCALD, ATF7IP2, VCL, RNASE3, DENND1A, IKBKB, PRKD3, EVL, EIF2S3, NLK, ZC3H4, ACTG1, RTN4, CEP85, PPIB, MAML2, JMJD1C,
SAMSN1, MUSK, CFLAR, PTPN7, ELP4, TRIM56, SOX5, FRS2, STK40, SMYD2, ZSWIM6, POFUT1, MYO16, CNKSR3, RPL35A, CDK17, CAPZA1, SUCO, DIP2B, ZBTB11, PRRC2A, MAP7D3, TOP2A, DSTYK, DHCR7,
HDAC1, ELOF1, HSPA4, SCD, MED12, AUH, TYW1, ENO1, RAB28, DCAF1, SLC2A3, TFRC, TCERG1, RAD51B, DIAPH1, PDCD6IP, BRWD1, FN1, RBBP5, KIAA0319L, GRIN2D, TYW1B, EIF4B, GLYR1, BCKDHB,
IQGAP2, SLC31A1, ZFR, TNKS, CCDC57, ANAPC1, ACBD6, GSTP1, ARHGAP24, NT5DC1, UGCG, SETD2, DNAJC7, MINDY2, ZNF718, PLCB1, PAIP2, MPRIP, UTP4, LRBA, YEATS2, CLIC1, KRIT1, NUP210, GRB10,
LIAS, TBCD, YTHDC2, PIP4K2A, NR3C1, ADAMTS3, PLCL1, CAVIN1, BAZ1B, PUS7, GGNBP2, IFNGR2, UBXN2A, AAK1, RPLP0, MBD5, IGF1R, CCDC18, TOX4, NCOA2, SLC38A9, RAB3GAP1, LMNB1, TBC1D23, UTP20,
SRRM1, PKP4, B4GALT5, GPHN, THADA, TMEM135, DARS1, NUP205, ABCC5, RFX2, KYAT1, SUSD6, VTI1A, TIMM23, PXDN, RPS6KA5, SCLT1, CEBPZ, RC3H1, ALDH1A2, NOL10, RHOT1, DCAKD, MCAM, CELF2,
SREK1, SORBS1, ERP44, UGGT1, KIFC3, MAP3K5, FAR1, CANX, H2AC6, ZMYND8, TUBB, HNRNPF, UBE2R2, ANTXR2, ANXA7, EIF3D, TTC7B, CLEC16A, SMYD3, GPCPD1, MECP2, TOP6BL, SPATS2L, WDR27, FAM133B
